Set: Myotonic Dystrophy 2 Up-Regulated Genes In Human Skeletal Muscle GSE86356
Species: Homo sapiens
Database: Enrichr library HDSigDB Human 2021
Study: GSE86356
Set type: gene signatures collected for Huntington's disease research
Resource: https://www.hdinhd.org/

Genes (547):
AMPD3, SEC14L4, CR2, ARMC8, USP6, ATP6V1G2, HROB, TRPC5, MIDN, FABP1, HMGA2, TNFRSF11B, ABCG1, ATG9B, WNT3, SNX29P2, KRTAP19-3, TRBV12-4, APOA1, HMGB3, TTC13, KRT23, IGKV1-12, TMEM72, SERPINB3,
REN, USP31, MCHR1, PIP, BLCAP, KRT7, ZNF326, ENDOU, H1-6, HAVCR1, PSEN1, ITGA10, IGKV1-33, NUTM2A, STRCP1, STRC, ONECUT2, CHD5, EFCAB7, ETV5, IGKV1-8, SLITRK4, CITED1, IFNK, KCNE1,
SERPINA10, ARMC12, IGKV1D-43, CDKL4, PAK2, NUTM2F, PCDHA13, HEY2, EIF3D, RLBP1, MEDAG, ADH4, EIF4EBP2, TMEM178A, CFP, SDF2L1, SAA1, FUCA1, PLEKHA3, SMPD2, MFSD2A, CHGB, FIGNL2, LIF, DERL3,
IQGAP3, MAP1LC3B2, REPS2, ERRFI1, ZFAS1, GOSR2, IGKV1D-33, CLDN2, MYL12A, CATSPERB, ILDR1, CENPU, ANG, CLCA3P, RIPOR2, SYNE2, RUMY1, TIMD4, NDOR1, SLC6A20, ZCCHC12, PLEKHD1, THA1P, MPZL3, RUMY3,
IGKV1D-8, FSTL5, LDC1P, RUMY2, ATP6V0A1, CKMT1A, PRKACA, MYH6, SAA2, PKHD1L1, ARL8B, KCNS2, MDM2, CCDC6, CYP2C9, DDOST, TIGD3, IL20, SFT2D2, TREM1, CYP2C18, LRRC8D, CLVS1, PNMA2, MMP3,
PHF24, CPA2, PLEKHB2, ZNRF2, PTTG3P, SLC52A1, MAP3K19, SERPINB4, CDKN1A, TSPAN1, ACE2, CHRNA1, SLC47A1, CCR7, BEX1, BCO1, CTSL, GAD1, B4GALT5, PPRC1, NUDT18, PTTG1, APOM, SRPK1, HOTAIRM1,
PDLIM1, USP50, DDC, MYL12B, INHBC, SH2D5, PFKFB2, ADH1B, AP3B2, OR1L8, CEBPZ, CPNE5, CNTD1, TMEM40, STX3, CHCHD6, LY6H, TRIM27, TK1, UBQLN1, ZPLD1, KRTAP19-1, PTRH1, XBP1, KCP,
DCST2, LIPG, CERS3, CES4A, CRYM, GLS2, ACMSD, SLC26A8, GOLT1A, RBM3, PGA3, KRTAP19-6, AKR1C1, ADORA3, USP32, OCIAD2, BLNK, TFAP2C, H1-7, CFAP221, RAD51, PAQR6, RDH12, CFAP91, C2CD4D,
CDC7, TMEM217B, DBIL5P, GCM2, SPAG9, GRIN3B, CATSPER3, NOXRED1, RMI2, LETMD1, PRRX2, GALNT15, MYF6, MYCBP, SLC6A16, GSDMA, LRRC71, BICDL1, H2AZ2, RSPH6A, LRG1, MROH2B, PROSER2, VWCE, RFX8,
VPS37A, TMEM198, CYP2G1P, SQOR, TMEM107, YOD1, FTX, SIX3, TMEM33, SNX24, AGTRAP, IL20RA, CELF1, IL24, ADH1A, ATP6V0D1, PLCXD2, RIOK3, CDO1, DUSP15, CFAP184, NPPA, SERPINC1, SSTR5, HMGB2,
ST6GALNAC5, CTSV, EIF4EBP3, CTTN, AWAT2, P4HA3, ATP5MGL, CCBE1, ZNF878, KPTN, NCBP2L, PPP4R4, SPATS2, CYP8B1, MUCL3, AGO4, HMMR, ARSG, FSTL4, CATSPERG, NUTM2B, TMC2, VPREB3, VN1R5, SOCS1,
PFKP, SLC16A6, CBLIF, PTPRH, VN1R17P, XDH, KRT86, GNAT1, IPO8, MEP1B, MUSK, AOC2, KRT81, NUP93, FAM241B, MAOB, NBR1, P4HA1, SLC12A1, GPR143, BZW1, TMEM217, NUTM2G, ATP5MG, TMEM102,
CCNA1, CNGB3, SYCE1, KLHL35, ULBP1, PSMD8, FAM222B, TAS2R39, GLRA1, KCNV2, NCBP2, PCSK1, SLC47A2, PNCK, PLET1, PIP5KL1, ABCA15P, OXCT2, XPNPEP1, ADH1C, WDR72, EIF2B2, CKMT1B, POLR2A, CLDN25,
PLG, PRKCZ, RGS22, GALNT3, SERPINA3, OCIAD1, NUTM2E, HMOX1, STEAP2, ADCY10, IPPK, ATOH7, ORM2, NLE1, DUSP23, SDR16C5, PTK6, MT-CO2, AMN1, MRRF, FGB, HPSE, PKP2, NNMT, PIP4K2C,
ZNF474, SLC52A2, HS6ST3, IL33R, PGA5, CYP4A11, UBR7, GPR107, GRM2, ALB, OR1L4, PTX3, SLC46A2, TGFB3, B3GNT4, YDJC, ARRDC3, SCNN1B, CPNE6, PGA4, LRGUK, CDC50CP, PTTG2, TJP3, AKR1C2,
CRP, PLAC1, AKR1C4, XCR1, GPR158, XPNPEP2, GALNT13, VSTM2L, UBE4A, RPGR, SLC26A2, SLC6A17, CAPNS2, SEPTIN12, VMO1, SFMBT2, SCGB3A1, SCHIP1, AP2B1, MT1X, CYP2C19, CD55, EPHX3, CRTAC1, OR51I1,
ETF1, ARMH2, VTCN1, ULBP3, DAP3, CANX, SORCS3, SLC35F4, FCMR, OR1L6, SRD5A2, PTGES, SNX29, CDKN2B, PIPOX, SEMA3E, OVGP1, ZP1, PTGIR, GCSAM, SLC5A9, RTL9, CHAC1, RUMY4, DDB1,
BLM, STC1, ANXA8, SEPTIN4, DCTN2, SEL1L, SMG1, SERPINB8, APOD, SP5, ODAD3, PCLO, ESR2, LIN28B, ULBP2, BBOX1, DCAF4, CCL2, GFPT2, TBX19, CFAP45, SOBP, AP1M2, GUCA1B, TRPC4AP,
RBP7, GNL2, CCNB3, SPACA4, AKR1C3, EFCAB8, SEC24B, BGLAP, RXFP2, KCNC2, UFD1, ORM1, CCDC93, ETNK2, TSPAN7, TEX38, GNB3, LRRN3, ACTL7B, LY6G5C, SDSL, HPRT1, DCAF4L1, ZCCHC18, ABHD12B,
SHANK1, NUP62CL, GPR88, DLX5, TRBV12-3, IL6, MT2A, ARPP21, RGS20, ACKR2, SGPP2, SLC52A3, SCARB2, FOXA2, BICDL2, PRR13, OTOA, DYNLT5, PDE6A, BEX2, RAB44, ELOVL7, IGSF23, GPR27, ANKRD10,
ABCC5, FOXS1, KRTAP19-5, SAA4, PRKAR1A, TREX2, TBX5, ANXA8L1, RTL3, CDC42EP3, RSPH4A, NEK8, DCST1, ACTL7A, CAPN12, SCN5A, ICE1, AURKC, FXYD7, ABCG8, IGKV1OR2-108, CHMP4C, IL20RB, MPO, TMEM232,
MILR1, FIGLA, CDKN2A, LRRC8B, CPEB2, CELF6, ERP27, FAM20A, HPX, MAP1LC3B, CYP11A1, ADAM11, INSL6, SLC8A2, DCAF4L2, NUAK1, NXPH4, SERINC3, TPH1, NUTM2D, FANK1, CYP4A22
